Organism: Homo sapiens
Source: Harmonizome dataset NIBR DRUG-seq U2OS MoA Box Gene Expression Profiles
Set type: drug perturbation
Association: gene-drug perturbation associations by differential expression of gene following drug perturbation
Measurement: gene expression by RNA-seq

Increased expression (7):
ATP6V0B CRYAB RHOG RPL35 PTP4A3 RPL31 MYL2

Set: BE-86-FY67_10uM
Dose=10uM, Enoxolone, 11-beta-Hydroxysteroid Dehydrogenase Type 2 (11beta-HSD2) Inhibitors;17beta-Hydroxysteroid Dehydrogenase Type 3 (17beta-HSD3) Inhibitors;11-beta-Hydroxysteroid Dehydrogenase Type 1 (11beta-HSD1) Inhibitors targeting HSD11B1, HSD11B2, HSD17B3 (Novartis, 10114)
Link: https://pubchem.ncbi.nlm.nih.gov/compound/10114
